Organism: Rattus norvegicus
Source: Enrichr library TG GATES 2020
Set type: genes differentially expressed in rat or human cells and tissues after a compound
Resource: https://toxico.nibiohn.go.jp/english/

Genes (215):
Cxxc1, Stat3, Extl1, Itgb2, Lrg1, Slfn3, Npl, Rac2, Col1a2, Irf7, Fxyd2, Slc13a4, Alas2, Gpx2, Crym, Gbp2, Hopx, Acsf2, Acot4, Slc4a4, Hck, Oasl2, Axl, Cd68, Pla1a,
Cmpk2, Pklr, Pcolce, Eeig2, Ifit3, Asns, Gde1, Pck2, Onecut2, Tfec, Ptprc, Scly, Acot2, Fgf1, Pot1, Igfbp3, Tmem176a, Ptprd, Pira2, Hsdl2, Fermt3, Myo7b, Npdc1, Popdc2, Cotl1,
Dram1, Plvap, Ssx2ip, Rnpepl1, Ms4a6a, Wfdc21, Mt2, Nr1d2, Lgals3bp, Fmo1, Prxl2b, Psmb10, Nfe2l2, Stac3, Crem, Adamts1, LOC100366216, Mx1, Ctla2a, Orm1, 6430548M08Rikl, C1qa, Chd1l, Apoa4, Klf9,
Rgs5, Il2rg, LOC501038, Ptgs1, Unc5cl, Hpgds, Klf4, Capg, Pla2g4a, Unc93b1, Vav1, Acp5, Lurap1l, Tlr8, Prkcb, Fcna, Gls, Mturn, S100a9, Crip1, Golph3l, Prune2, Cd5l, Il7, Etl4,
Per2, Ahsp, Serpina7, Itgal, Cela1, Lcp2, Il7r, Pycard, Casp4, Slc8a1, Lgals3, Fmo5, Lancl1, Otulinl, Ccl6, Cd38, Apbb1ip, Fgl1, Fxyd5, Slfn2, Izumo4, Gas6, Fgr, Aif1, Cd200r1l,
Pcsk5, Id4, Bcl6, Hmox1, Napsa, Rtp4, Isyna1, Ces1d, Cdca7, Igsf6, Pla2g15, Pak1, Pptc7, Nampt, Clec4a3, Acot3, Raph1, Spink1, Thbd, C1qb, Cd63, Tm6sf1, Lbp, C1qc, Laptm5,
Casp1, Il6st, Cd163, Gja4, Pld4, Lpxn, Fgl2, Cfd, Abtb3, Rbm15, Dab1, Camk2d, Fcer1g, Cxcl14, Cmya5, Igfbp2, Spice1, Cxcl13, Nfam1, Slc34a2, Spag5, Fcgr3a, Acsm2, Tom1l2, Fam13c,
C5ar1, Parp4, Pelo, Cybb, Trpc2, Snx10, Ptprf, Rasgrp2, Tmem86a, Clec4a1, Gstp1, Spic, Jak3, Fcgr1a, Prr5, PRSS43, Atp8a1, Ddx60, Ly6e, Cyba, Csf1r, Plscr1, Pla2g2a, Nrep, Anxa3,
LOC100911033, Hbb-b1, Enc1, Scd, Tm7sf2, Prkcz, S100a8, Pfkp, Ccl21, Id1, Ctss, Dph5, Cd300a, LOC100910973, Csad

Gene list: 7d AA
